Organism: Homo sapiens
Source: Harmonizome dataset Carcinogenome Chemical Perturbation Carcinogenicity Signatures
Set type: small molecule perturbation
Association: gene-small molecule perturbation associations by differential expression of gene following small molecule perturbation
Measurement: gene expression by L1000 assay

Increased expression (202):
ADGRE5, BZW2, TCFL5, ABHD4, EAPP, PTK2B, IGHMBP2, HYOU1, EPN2, SERPINE1, TIMM22, ZNF778, HSPA5, WIF1, FNDC8, ADGRB3, PAX9, PGAM2, BEGAIN, CD63, ADARB2, NKX2-8, TLX1, YBX2, PHKG1,
PGK2, NPAS1, SLC2A14, TRIB1, NAALAD2, FAM234B, TRPM8, CTNND2, DDX27, NAP1L2, TLL2, NECAB2, SMN2, ANKRD7, GRIN2D, MYOC, GABRA2, FOSB, JUN, SYNPO2L, WNT10B, SLCO1C1, CHRNB1, VWA7, KCNJ9,
LMCD1, ARHGAP5, CYP1A1, PPIB, TNP1, FBXO24, DHX57, CORO1A, MSANTD2, THBS4, CHRND, MAP4K4, GAP43, KLHL26, SLC9A2, ANKRD2, SLC35F6, CFAP46, FOXB1, KCNAB3, BARX1, PITX3, LRAT, MEIS2, ADGRL1,
SCG3, SIX3, PDLIM3, WIPF2, GLP2R, ATP1B2, GDAP1, SCARA3, LY6H, DRP2, NLGN3, GPR68, EGR1, DUSP11, TBKBP1, USP11, OPRD1, TRIM11, RGS16, COL5A3, NTN1, SLC2A3, ZNF365, GUCY2D, KCNJ16,
ENC1, KLRC3, ARHGEF26, GFPT2, CDH20, SLC9A3, PPP2R2B, PRLH, NUAK1, ABCD2, NPAS3, ANKRD1, HSP90AB1, HSPB1, SPATA31A3, CCDC70, TMEM223, ADAM2, UPK3A, SUSD5, ASAP2, GPR63, DOC2A, DHX38, PRR7,
HEG1, KCNIP1, ADAM30, RLBP1, HROB, DOK2, BFSP1, CAMK4, DERL2, SOCS3, CFAP298, NMRK2, NOSIP, PANX1, GLRA1, SARAF, SLC24A4, KDM6B, LIMK1, SSR2, CAPN5, FAM174B, PSMB10, PYGM, KSR1,
H2AX, ATXN7L1, TNMD, DGKA, ARC, TBR1, CABP5, DGKG, CCNJL, CBX2, KCNQ3, DKKL1, KDM4D, CDH6, PPP1R13B, RERGL, PPEF1, CCDC181, LPAR4, HPCAL4, CACNG2, DPP6, PREX2, SEMA3E, STATH,
MTARC1, COX6C, CYP4F8, SCNN1D, GABRB1, FAM131B, NDFIP1, SOX21, SV2A, FICD, ANKRD44, RPGRIP1, EIF4H, LRRN2, P2RX6, BUB1B, ATOH1, EGF, MLLT1, FSCN2, SSUH2, IER2, FBXL8, CHIA, ACIN1,
SPATA1, SLC35F5

Decreased expression (71):
- MSMO1 (methylsterol monooxygenase 1)
- NCK1 (NCK adaptor protein 1)
- TIMM9 (translocase of inner mitochondrial membrane 9)
- S100A8 (S100 calcium binding protein A8)
- PSMD10 (proteasome 26S subunit, non-ATPase 10)
- KRT14 (keratin 14)
- SCYL3 (SCY1 like pseudokinase 3)
- EIF5 (eukaryotic translation initiation factor 5)
- NSDHL (NAD(P) dependent 3-beta-hydroxysteroid dehydrogenase NSDHL)
- TNIP1 (TNFAIP3 interacting protein 1)
- NAA10 (N-alpha-acetyltransferase 10, NatA catalytic subunit)
- CDK4 (cyclin dependent kinase 4)
- DUSP14 (dual specificity phosphatase 14)
- RNF113A (ring finger protein 113A)
- GIN1 (gypsy retrotransposon integrase 1)
- UPF3B (UPF3B regulator of nonsense mediated mRNA decay)
- ZBED5 (zinc finger BED-type containing 5)
- AVEN (apoptosis and caspase activation inhibitor)
- BOLA1 (bolA family member 1)
- MRPS15 (mitochondrial ribosomal protein S15)
- UTP14A (UTP14A small subunit processome component)
- NUP133 (nucleoporin 133)
- LAMTOR2 (late endosomal/lysosomal adaptor, MAPK and MTOR activator 2)
- RNF111 (ring finger protein 111)
- RFX5 (regulatory factor X5)
- ZZZ3 (zinc finger ZZ-type containing 3)
- RHOT1 (ras homolog family member T1)
- MVP (major vault protein)
- NKRF (NFKB repressing factor)
- OXSM (3-oxoacyl-ACP synthase, mitochondrial)
- SPINK5 (serine peptidase inhibitor Kazal type 5)
- ALDOC (aldolase, fructose-bisphosphate C)
- DDIT4 (DNA damage inducible transcript 4)
- TIMM13 (translocase of inner mitochondrial membrane 13)
- MAEA (macrophage erythroblast attacher, E3 ubiquitin ligase)
- SETMAR (SET and mariner transposase domain methyltransferase)
- ACYP1 (acylphosphatase 1)
- GTPBP6 (GTP binding protein 6)
- YAF2 (YY1 associated factor 2)
- TMPRSS11D (transmembrane serine protease 11D)
- CARS2 (cysteinyl-tRNA synthetase 2, mitochondrial)
- BIRC3 (baculoviral IAP repeat containing 3)
- MRPL46 (mitochondrial ribosomal protein L46)
- GADD45GIP1 (GADD45G interacting protein 1)
- DPM3 (dolichyl-phosphate mannosyltransferase subunit 3, regulatory)
- SMAD2 (SMAD family member 2)
- ATG4A (autophagy related 4A cysteine peptidase)
- MCTS1 (MCTS1 re-initiation and release factor)
- MGLL (monoglyceride lipase)
- ABCA5 (ATP binding cassette subfamily A member 5)
- NUDT2 (nudix hydrolase 2)
- CLCA2 (chloride channel accessory 2)
- POLR2I (RNA polymerase II subunit I)
- HMGB3 (high mobility group box 3)
- NIPSNAP1 (nipsnap homolog 1)
- FAM50A (family with sequence similarity 50 member A)
- WDR33 (WD repeat domain 33)
- RRAGC (Ras related GTP binding C)
- EOLA1 (endothelium and lymphocyte associated ASCH domain 1)
- CUEDC2 (CUE domain containing 2)
- TMEM187 (transmembrane protein 187)
- NR1D2 (nuclear receptor subfamily 1 group D member 2)
- IRAK4 (interleukin 1 receptor associated kinase 4)
- RPRD1A (regulation of nuclear pre-mRNA domain containing 1A)
- CDK8 (cyclin dependent kinase 8)
- ATP5F1D (ATP synthase F1 subunit delta)
- ACTR10 (actin related protein 10)
- PEF1 (penta-EF-hand domain containing 1)
- FAM3A (FAM3 metabolism regulating signaling molecule A)
- EPB41L2 (erythrocyte membrane protein band 4.1 like 2)
- NCBP2 (nuclear cap binding protein subunit 2)

Gene list: CRCGN015_MCF10A_48H:E17
propyl gallate 33.49 um perturbation at 48 h in MCF10A (Carcinogenome)
